ciprofloxacin-2022
Homo sapiens, Harmonizome dataset CMAP Signatures of Differentially Expressed Genes for Small Molecules

Set type: small molecule perturbation
Association: gene-small molecule associations by differential expression of gene following small molecule perturbation
Measurement: gene expression by microarray

Increased expression (99):
ABCC6 ABCF2 ACAN ACOX1 ADAM8 AHI1 ARRB2 ATAD2B ATG9A BICRA BMP15 C2CD2L C3 CDC42EP4 CEP68 CHKA CIDEC CLCN6 CMC4 COG5 COL4A2 CSN2 DAB2 DDX46 DEDD
E2F4 ELMO2 EML2 FAS FYB1 GDF3 GDF5 HBB HIRA HTT INPP5K KIFC1 KIZ LIMD2 LPP LTB4R LTBP2 LY6E MAGED2 MAML3 MAPKBP1 MAST3 MAZ MCCC2 MECP2
MED15 MED7 MINDY3 MSH3 NBEAL2 NCOA3 NCR2 PAK1IP1 PARD3 PAX1 PCTP PDE8A PHTF1 PIDD1 PIP5K1A PPP1R7 PPP3R1 PSG6 PTCRA RAD23B RAPGEF6 RARA RBBP5 RBM34 RBM48
SERPINF2 SH3BP2 SIK2 SIPA1 SMPD2 SOD3 SSH3 SSX2IP STAB2 SUPT4H1 TBC1D29P TESK1 TGM5 THY1 TM2D1 TNFSF18 TRIP11 TSPYL2 TTLL4 TULP3 UBE3A UBOX5 VAMP2 WDR48

Decreased expression (99):
- ACADS (acyl-CoA dehydrogenase short chain)
- ACTL6A (actin like 6A)
- ADAM23 (ADAM metallopeptidase domain 23)
- ARFGAP3 (ARF GTPase activating protein 3)
- ARFRP1 (ARF related protein 1)
- ARHGEF18 (Rho/Rac guanine nucleotide exchange factor 18)
- ATAD2 (ATPase family AAA domain containing 2)
- BAP1 (BRCA1 associated deubiquitinase 1)
- BCORL1 (BCL6 corepressor like 1)
- CBLL1 (Cbl proto-oncogene like 1)
- CDKN1A (cyclin dependent kinase inhibitor 1A)
- CHRNA2 (cholinergic receptor nicotinic alpha 2 subunit)
- CHRNB2 (cholinergic receptor nicotinic beta 2 subunit)
- CLPX (caseinolytic mitochondrial matrix peptidase chaperone subunit X)
- CTSK (cathepsin K)
- DBF4B (DBF4B-CDC7 kinase regulatory subunit)
- DIXDC1 (DIX domain containing 1)
- DYNC1LI1 (dynein cytoplasmic 1 light intermediate chain 1)
- EEF1AKMT3 (EEF1A lysine methyltransferase 3)
- EPM2AIP1 (EPM2A interacting protein 1)
- ERBIN (erbb2 interacting protein)
- FAM50B (family with sequence similarity 50 member B)
- FANCC (FA complementation group C)
- FANCF (FA complementation group F)
- FBXO5 (F-box protein 5)
- GNA12 (G protein subunit alpha 12)
- GRINA (glutamate ionotropic receptor NMDA type subunit associated protein 1)
- GRM6 (glutamate metabotropic receptor 6)
- GRPR (gastrin releasing peptide receptor)
- GSTM5 (glutathione S-transferase mu 5)
- GTF2F2 (general transcription factor IIF subunit 2)
- HINFP (histone H4 transcription factor)
- HLA-DRB1 (major histocompatibility complex, class II, DR beta 1)
- HSPA4L (heat shock protein family A (Hsp70) member 4 like)
- IL4R (interleukin 4 receptor)
- IMPACT (impact RWD domain protein)
- INPP1 (inositol polyphosphate-1-phosphatase)
- KIFAP3 (kinesin associated protein 3)
- LHFPL2 (LHFPL tetraspan subfamily member 2)
- LOC202181
- LOC642236
- LONRF3 (LON peptidase N-terminal domain and ring finger 3)
- LRP5L (LDL receptor related protein 5 like (pseudogene))
- LTBR (lymphotoxin beta receptor)
- MBIP (MAP3K12 binding inhibitory protein 1)
- METTL22 (methyltransferase 22, Kin17 lysine)
- MINDY1 (MINDY lysine 48 deubiquitinase 1)
- MPDU1 (mannose-P-dolichol utilization defect 1)
- MRM1 (mitochondrial rRNA methyltransferase 1)
- NIP7 (nucleolar pre-rRNA processing protein NIP7)
- NPPA (natriuretic peptide A)
- NRBP1 (nuclear receptor binding protein 1)
- NT5DC3 (5'-nucleotidase domain containing 3)
- NTAN1 (N-terminal asparagine amidase)
- OR1F1 (olfactory receptor family 1 subfamily F member 1)
- OR7E156P (olfactory receptor family 7 subfamily E member 156 pseudogene)
- OSTF1 (osteoclast stimulating factor 1)
- OVGP1 (oviductal glycoprotein 1)
- P2RY6 (pyrimidinergic receptor P2Y6)
- PAGR1 (PAXIP1 associated glutamate rich protein 1)
- PAN2 (poly(A) specific ribonuclease subunit PAN2)
- PDPR (pyruvate dehydrogenase phosphatase regulatory subunit)
- PDZD8 (PDZ domain containing 8)
- PGRMC2 (progesterone receptor membrane component 2)
- PLCD1 (phospholipase C delta 1)
- PODNL1 (podocan like 1)
- PRDM13 (PR/SET domain 13)
- PTPN4 (protein tyrosine phosphatase non-receptor type 4)
- PTPRCAP (protein tyrosine phosphatase receptor type C associated protein)
- RCBTB2 (RCC1 and BTB domain containing protein 2)
- RDH14 (retinol dehydrogenase 14)
- RHOH (ras homolog family member H)
- SELP (selectin P)
- SETD1B (SET domain containing 1B, histone lysine methyltransferase)
- SIAH2 (siah E3 ubiquitin protein ligase 2)
- SMAP1 (small ArfGAP 1)
- SNX10 (sorting nexin 10)
- SP140L (SP140 like nuclear body protein)
- SPON2 (spondin 2)
- STXBP3 (syntaxin binding protein 3)
- TBCCD1 (TBCC domain containing 1)
- TMA7 (translation machinery associated 7 homolog)
- TMEM14A (transmembrane protein 14A)
- TMPRSS6 (transmembrane serine protease 6)
- TSPYL4 (TSPY like 4)
- TTF2 (transcription termination factor 2)
- TVP23B (trans-golgi network vesicle protein 23 homolog B)
- TXNDC15 (thioredoxin domain containing 15)
- UNC93B1 (unc-93B1 regulator of TLR signaling)
- VASP (vasodilator stimulated phosphoprotein)
- WDR76 (WD repeat domain 76)
- YEATS4 (YEATS domain containing 4)
- YPEL5 (yippee like 5)
- ZFAND1 (zinc finger AN1-type containing 1)
- ZNF32 (zinc finger protein 32)
- ZNF443 (zinc finger protein 443)
- ZNF529 (zinc finger protein 529)
- ZNF671 (zinc finger protein 671)
- ZNF804A (zinc finger protein 804A)
